Organism: Rattus norvegicus
Source: Enrichr library Drug Perturbations from GEO
Set type: genes differentially expressed after treatment with a drug or compound
Resource: http://www.ncbi.nlm.nih.gov/geo/

Up-regulated or higher (333):
Spon2, Cltrn, Smim17, Prrx2, Lck, Tcerg1l, Or52e18, Lsm1, Il1a, Trim54, Calcr, Kctd20, Art5, Or4f53b, Tmem255a, Nek7, Foxn3, Esrrg, Cpne4, Ttr, Or12e7, Bmf, Fanca, Prima1, Sulf1,
Steap2, Pnck, Aqp1, Ftcd, Tmem14c, Rsph6a, Adamts5, Epn3, Adamts2, Fbxl12, Prss1, Slc15a1, Sphkap, Upk3bl1, Slc36a1, Gpd1l, Tmem200a, Pdha2, Fam168a, Mpped1, Rxfp3, Glyctk, Clca1, Cd74, Ripply3,
Clasp1, Maml1, Ephx3, Vom1r88, Pcyt1b, Rfx5, Rai14, Olr35, Klhl26, Sting1, Calb2, Trim63, Hspa1b, Fam110c, LOC501233, Zdhhc21, Krt7, Or2n1h, Aard, Qser1, Or2n1k, Cldn2, Il18r1, Kl, Klk9,
Evpl, Pde1c, Shh, Btbd17, Dpy19l2, Pth2r, Ntn3, Crh, Hsf4, Or7a38d, Adamts15, Or6d14, Oxt, Gpr87, Fam221a, Ro60, Lhx6, Mlnr, Proc, Brs3, Gdpd2, Or52n2, Otop1, Arrdc3, Shox2,
Or51l4, Klrb1a, Gbx2, Or6n1, Or5be3, Pwwp3b, Pcdha10, Rbm46, Arhgap36, Or13a27e, Cela1, Ccdc68, Fam217b, Col17a1, Naa11, Plvap, Or12d2b, Pcdh18, Or52b4, Or4a77c, C1qtnf12, Zdhhc18, Cldn3, Slc17a6, Slc14a1,
Ackr5, Pon3, Fgl2, Gpr173, Clic6, Rtbdn, RT1-T24-2, Npy2r, Nuak1, Calcrl, Lgr6, Sox13, Wnt16, Slc29a4, Gstm6, Stfa3l1, Wdr7, Zdhhc24, Cytl1, Il1rap, Gltpd2, Ell3, Niban1, Lypd6b, Tfrc,
Tbpl1, Pfkfb1, Nlk, Gna14, Lamp3, Grp, Grik4, Pofut4, Hormad2, Htr7, Mctp2, Zfp496, Atp1b4, Scn10a, Il16, Slc67a2, Lypd3, Dmbx1, Col9a2, Lgals5, Gnrh1, Otx2, Xkrx, Fgf5, Ap5s1,
Or1e1c, Lipi, F5, Rab31, Efcab3, Folr1, Vwc2l, Cacna2d2, Txlng, Slc6a11, Arl10, Dhtkd1, Eya2, Evx1, Itpr2, Irf2, B3galt6, Ptgdr, Proca1, Tmem151b, Cidea, Agtr1a, Disp2, Rpap2, Slc16a14,
Vom1r4, Amy1, Pgr15l, Or13a27c, Insrr, Sstr1, Faah, Ankrd6, Susd3, Neil3, Kremen2, Gzmb, Abcb1b, Mageb5, Prl3d4, Tuba8, Cryba1, Aasdhppt, Vom2r78, Tas1r1, Cby1, Calcb, Blk, Capn1, Atp2b4,
Mrc1, Qrfpr, Ifit1, Plekhd1, Ago3, Gli4, Fgf22, Slc9a4, Bcat1, Prps1, Oprm1, Ranbp17, Trim69, Gnas, Cckar, Or6c75, Ptch2, Sostdc1, Rps6ka6, Ccdc88b, Spata21, Or1n1, Grhl2, Vps13b, Ap4e1,
Dhrs9, Uvssa, Clmp, Ecel1, Sema6d, UGT1A6, Ccp110, Pou5f2, Col2a1, Tshz3, Slco4a1, Oxgr1, Defb1, Cbln2, Tmem229a, Shisal2b, Krt81, Ttc39a, Ephx2, Llgl2, Trim62, Lefty2, Or5h17c, Pclo, Aldh1l2,
Spp1, Insr, Or4c3, Fgfbp3, Pnma3, Rpl30, Slc47a2, Gast, Npy5r, Gc, Taar6, Or8b44, Tmem186, Grb10, Gpx3, Adcy7, Aif1l, Actg1, Pard6g, Mgat2, Slc25a21, Or8b12, Gp5, Kcnj16, Or8b46b,
Kcnip4, Hes2, Zfp37, Krt25, Plcxd2, Fgf11, Rtp2, Mfrp, Ccdc77, Drc5, Avpr1a, Cxcl13, Pmch, Etnk2, Adipoq, Nat8f1, Pon1, Or13a27, Or1e25, Rpl36a, Slc6a2, Piwil2, Rab11fip1, Hand2, Slc22a1,
Th, Fam111a, Lcp2, Amigo3, Slc41a1, Igfbp2, Cd38, Serf2

Down-regulated or lower (267):
Or5o1, Dusp4, Rcor2, Tor1aip2, Apobr, Treml2, Gsta3, Egr4, Slco4c1, Olr1093, Cyp4v3, Tshr, Stpg1, Ptprcap, Or8g35, Daw1, Tp53inp1, Lilrb3, S100a8, Garin1a, Abra, Bard1, Or13c7c, Trim11, Hjv,
Tnfrsf14, Np4, Enpep, Rap1gap2, Rtn4rl2, Ticam2, Odad1, Krt80, Ebf3, Or4b1d, Neurod6, Pla1a, Knstrn, Hgfac, Lmod2, Bmp15, Klrg1, Slit3, Taok3, Aurkb, Acbd7, Rps19, Or12d2c, Lyzl4, Catsperg,
Or52s6, Fblim1, Zbtb16, Amer3, Mecp2, Hdc, Spata31d1, Zyg11a, Fpr1, Habp2, Rhbg, E2f1, Pdzd11, Tbx5, Cytip, Slc43a1, Dpy19l3, Tmem252, Or14j3, Klf10, Plk1, Taok2, Lrrc10b, Tnni3, Slc22a13,
Ccdc63, Ccdc102a, Or2ak6e, Arl5b, Mmp11, Tnnt1, Grk3, Gpr68, Cacng1, Fabp4, Panx1, Gramd2a, Slc22a3, Lrch1, Col4a3, Or2y12, Hs3st2, Map3k6, Ccna2, Cdk1, Epha2, Gpr119, Or5m10b, Nos3, Ifi47,
Ambp, Kremen1, Ctrc, Ehf, Atcay, Allc, Cdh16, Cep104, Art4, Ccnd2, Tpx2, Klk7, Asb2, Pgbdf, Inhba, Ppp2r1a, Inka1, Or2d36, Nr4a2, Ankrd27, Pym1, Saxo4, Igbp1b, Ppp1r1a, Mtcp1,
Mrgprx3, Irf6, Taar7a, Polq, Rpl30l1, Fam78a, Irx3, Dusp14, Myh7b, Or1p1, Klhl41, Plg, Capsl, Nanog, Or8c16c, Vom1r50, Creb3l4, Mrgprx2l, Vom1r15, Ugt2b7, Vom1r46, Arid5a, Pou3f1, Sh3rf2, Armc2,
Cenpf, Mtmr12, Kif13b, Dll4, Vgf, Slc4a11, Or9s15, Yod1, Dusp18, Ube2c, Ptprm, Pcdhb11, Arl9, Ube2t, Or5h18, Ribc2, Oscar, Gsap, Or7g12, Or4c12, Mettl21c, Acsf3, Galntl5, Tgds, Eln,
Dcdc1-ps1, Tph2, Sfrp4, Wdr18, Or5al1, Dtx4, LOC498460, Misp, Pole, Nmu, Klk8, Actl9b, Or5p60d, Sprr1b, Satb2, Synpo2, Pstpip1, Sorbs2, Epyc, Pate7, Card6, Or7d11, Pbk, Acsm1, Serinc2,
Sntn, Ugt2b, Rd3l, Hmgb1, Sypl2, Rrh, Tnni3k, Dmkn, Cd34, Nxph4, Or4c15, Gpa33, Or51b4b, Cck, Ska1, Tnfrsf11a, Rassf3, Homer3, Lag3, Efhb, Cks2, Hcrt, Pi15, Olr936, Myh3,
Otog, Maml3, Pclaf, Dnaaf6, Retnlg, Htr1b, Kif4a, Adamts19, Rps9, Stag3, Bik, Spib, Pth, Speg, Or51ag1, Or2a5, Cdca7, Vom1r11, Meox2, Acrv1, Sgcg, Fezf2, Pip5k1c, Mybl2, Prkab2,
Klk1, Chaf1b, Fgf3, Or10ag58, Pbp2, Mcm3, Ccn3, Gcg, Adamtsl5, Or2ag17, DDIT4L2, Pax8, Fsip1, Dscc1, Serpinb3, Or5p5b, Lrrc71

Set: methamphetamine DB01577 rat GSE46717 sample 3303
Study: GSE46717
